LJP009 HEPG2 24H-dabrafenib-1.11
Homo sapiens, Enrichr library LINCS L1000 Chem Pert

Set type: genes differentially expressed after treatment with a drug or compound
Resource: https://clue.io/

Up-regulated or higher (77):
SARS1, ALCAM, NQO1, CEBPB, SLC39A14, PDGFA, EIF4EBP1, ARHGEF2, TPD52L1, KRT19, MARCKS, GRB10, AKR1C1, TNFRSF10B, MARCKSL1, RCAN1, SHMT2, LCN2, MTHFD2, SLC3A2, SLC7A11, ATF4, EPRS1, DDIT4, AKR1B10,
SST, RBP4, PHLDA1, CCND1, ETV5, CCDC92, ACAA1, ANXA3, MT1X, SPATA20, IGFBP5, CLC, INHBA, SF1, RNASE3, CXCL5, TF, MICAL2, AKR1C3, IKZF1, STEAP3, PHGDH, ASNS, TSPYL5, CBS,
CCNB1IP1, SLC7A7, RGL1, OBSL1, MYO10, PIEZO2, PLS3, MAP1B, CEACAM6, AKR1C2, SPOCK2, MT1M, FYB1, DUSP6, RUNX1, CERS6, SLA, CYP1B1, BGN, YARS1, PCK2, LRP10, HP, PXDN, ELF1,
SLC1A4, THBS1

Down-regulated or lower (44):
HMG20B, GJA1, MELK, KLK11, HSPA8, EMP1, IGFBP7, IL13RA2, MYCBP, PLA2G2A, PTTG1, TUBB6, HOPX, CLU, CPM, SPARCL1, MAGEA12, CD36, TYRP1, ACP5, S100A4, MAGEA1, IFT57, HMGCS1, PENK,
SPARC, TMT1A, MSMO1, CD52, EID1, GADD45B, FEN1, VIM, CD24, TMEM158, MAGEA3, H2BC8, ITM2C, FHL1, TCTN1, LGALS1, ZIC1, GNAS, DACH1
